Organism: Homo sapiens
Source: Harmonizome dataset LINCS L1000 CMAP Signatures of Differentially Expressed Genes for Small Molecules
Set type: small molecule perturbation
Association: gene-small molecule associations by differential expression of gene following small molecule perturbation
Measurement: gene expression by L1000 assay

Increased expression (66):
IFI6, H2BC8, H1-2, GIPC2, BHLHE41, CHI3L1, BTG2, SFRP4, LOC100505650, CCN2, PPP1R15A, JUN, PIK3CA, FBXL12, DKK3, RHOB, DDC, DUSP10, MAFF, XIST, SYBU, SRSF6, H3-3B, PCK2, SLC7A11,
DUSP1, SESN1, THBS1, SOX17, TIPARP, MTSS1, KRT19, TRDV3, DHRS2, CDKN1A, SRGN, UGT2B17, 1060P11.3, CXADR, DOK5, AKR1C3, TRD, SERPINA5, SYT1, EIF2S3, RGCC, EGR1, CEBPD, ATF3, ADIRF,
RCAN1, RBP1, KLF6, NR4A1, EPYC, FOSB, CEMIP, ALCAM, FABP1, AKR1C2, CNN3, JUNB, MDK, PRUNE2, CD200, MAP7

Decreased expression (27):
PFKP, SFRP1, MCM6, PHLDA2, EXOSC4, G0S2, TMEM45A, MT1X, COL4A2, SEC16A, JMJD6, S100A2, HACD3, DDX3Y, TRIP6, BNIP3, NKX3-1, TNC, SOX11, ME1, PCOLCE2, TCN1, CCND3, HMGA2, SPARC,
GPI, GNAS

Set: BRD-K51608872_N,N-dimethyl-6-({[1-(1-naphthyl)-1H-tetrazol-5-yl]thio}methyl)-1,3,5-triazine-2,4-diamine_A375_24.0_h_10.0_um
